Organism: Mus musculus (genes given as human orthologs)
Source: Harmonizome dataset RummaGEO Gene Perturbation Signatures
Set type: gene perturbation
Association: gene-gene perturbation associations by differential expression of genes across RNA-seq samples from NCBI GEO
Measurement: gene expression by RNA-seq

Increased expression (386):
ABCG1 ABHD11 ABHD14A ABR ACER2 ACVR2B ADAMTS15 ADAMTS16 ADAMTSL1 ADAMTSL3 AFAP1L1 AGGF1 AGO1 AHCTF1 AHNAK AK1 AMOT AMPD2 ANKRD1 ANXA3 APAF1 APLNR APOA5 ARG2 ARHGAP28
ARID3A ARID3B ARL4C ASPHD2 ASPNAT ATOH1 ATOH8 ATXN1L B3GNT7 B4GALT5 BARX1 BDKRB2 BICD2 BRIP1 BTBD3 BTG2 BZW2 C12orf75 C1orf50 C2CD4A CALD1 CASZ1 CCDC9 CCER2 CCN4
CCND1 CCND2 CCNG1 CCNJ CCNYL1 CD83 CDC14A CDC34 CDKN1A CDKN1C CDKN2B CDV3 CDX1 CEMIP2 CEP120 CHN2 CHRNA4 CHST3 CLCN5 CLDN1 CLDN12 CLDN4 CMAS CMKLR1 CNTFR
COL15A1 COL5A3 COTL1 CRABP2 CRLF1 CSNK1E CXCR3 CYP4V2 CYTH1 DEF6 DENND11 DENND1C DICER1 DNMT3B DOC2B DPYSL4 DSPP DUSP1 DUSP15 DUSP5 DUSP9 DYNLT5 E2F5 E2F6 EDA2R
EDEM3 EHHADH ENGASE EPB41 EPB41L1 EPHA2 ERCC2 ESRRA EYA2 F2R FABP5 FAM107B FBXL14 FBXO28 FGD3 FGF16 FGF8 FGFBP1 FGFR2 FHL2 FHOD3 FIGNL2 FILIP1L FKBP5 FLRT3
FLYWCH2 FN1 FNDC3A FREM2 FST FYN FZD10 FZD9 GADD45A GADD45G GBX2 GCK GDF11 GFM2 GGT1 GHITM GLRX GOLM1 GOLT1B GPR157 GRB10 GREB1 GRHL3 HACD3 HBS1L
HEG1 HEXIM1 HIC2 HIF3A HMGA2 HOXD1 HS3ST5 HSPA4 HSPB8 IFFO2 IFRD1 IGF2BP1 IGF2BP2 IGF2BP3 IGFBP2 IMP4 INPP5A IRGC ITGA11 JAK3 JUN KANK1 KATNAL1 KCNA5 KCNJ11
KIT KLF13 KLHDC8B KLKB1 KNOP1 KRT19 KRT7 LBH LBR LHX3 LIN28B LPGAT1 LRRC3B LRRC55 LUC7L MAK16 MAPK14 MB MCHR1 MDM2 MEF2C MEIS2 MEIS3 METTL6 MEX3A
MFGE8 MFNG MGAT3 MGST1 MIEF1 MREG MTAP MXD1 MYCN MYO1E MYO3A MYO5C MYOF NCOA3 NCS1 NDRG3 NECAP1 NHLRC1 NHLRC3 NIP7 NLK NME4 NOD2 NOTUM NRAS
NRP2 NSUN2 NTN1 NUAK2 NUDT5 PAK1IP1 PARD6B PAX2 PBX2 PCDH8 PCGF3 PDCD11 PEX26 PEX5 PGAM5 PHF24 PIAS4 PIGM PIGX PIK3R1 PIK3R4 PLA2G15 PLAGL2 PLCH2 PLCXD2
PLEKHA8 PLK2 PMAIP1 PNPO POU4F3 PPA2 PPP1R16B PRDM4 PRDX5 PRPF4 PRR5 PSMG4 PTPRJ QARS1 RAD21L1 RAP1GAP RAP1GAP2 RASD2 RASSF10 RASSF2 RBFOX2 RBM24 RBM34 RBMS1 RERG
RFFL RIOK2 RIPK4 RNASEL RNF182 RNF44 RNF7 RPL29 RPRM RPS6KA2 RSL24D1 SBSPON SCUBE1 SCUBE3 SEC14L5 SEPTIN8 SERTM1 SH2B2 SHROOM2 SIK1 SINHCAF SKA2 SLC12A4 SLC16A1 SLC19A2
SLC25A13 SLC25A4 SLC29A4 SLC37A1 SLC39A14 SLC45A3 SLC49A4 SLC6A13 SLC6A6 SLMAP SMAD3 SMARCAD1 SMG6 SMIM3 SNTA1 SNU13 SNX18 SNX5 SOCS3 SORBS2 SOWAHA SOWAHC SOX6 SP8 SPNS2
SRP72 ST6GALNAC6 STARD5 STRAP STX17 SUV39H2 SYNM SYT7 TAF2 TAF5 TBC1D16 TBX15 TBXT TCP1 TDRP TEK TES TGFBR1 TIFA TIGAR TIMM17A TINAGL1 TMEFF1 TMEM248 TMEM255B
TMEM41A TMSB4X TNKS2 TNN TOX4 TPM1 TRIM27 TRIM71 TRPM5 TSPAN18 TUBB3 TWIST2 TXNRD1 USP29 USP3 USP44 USP53 USPL1 VASH2 VHL VSTM5 VWC2 WARS2 WDR12 WDR3
WDR36 WFDC3 WNT6 WNT9A YWHAG ZBTB7B ZC3HAV1L ZCCHC3 ZDHHC12 ZNF516 ZNF697

Decreased expression (242):
ABCA2, ABCG5, ABCG8, ACKR3, ACOX2, ACP3, ACP7, ADAM10, ADAMTS14, ADAMTS18, ADGRB2, ANKAR, APOA4, ARL14, ATP6V1B1, ATRN, B3GALT1, B3GALT5, BCAR3, BEX2, BLACAT1, BMP6, BMP7, CACNA1D, CADPS2,
CAST, CD9, CENPF, CEP290, CGAS, CHADL, CHST15, CLEC14A, CNTLN, COBL, COL11A2, COL16A1, COL27A1, COL2A1, COL4A4, COL9A3, CPA6, CPXM2, CSPG5, CSRP2, CTHRC1, CYBRD1, CYRIA, DCAF10, DGUOK,
DIAPH3, DOCK8, DTD1, ECH1, EFCAB11, EFHD1, ELAPOR2, EML6, ENDOD1, ENPP5, ERAP1, ERBB4, ERLIN1, EVA1A, FAM120C, FAM184A, FAT3, FBLN5, FGF1, FIBIN, FKBP10, FOXF2, FRMD4B, FUT7, FZD6,
GAL3ST3, GAL3ST4, GALNT3, GASK1A, GATA3, GCLM, GNPTAB, GPER1, GPR37, GRIK4, HEMK1, HR, HTRA1, IGF1, IL13RA1, IQGAP1, IRX5, ITGA9, ITGB4, ITGBL1, ITPR1, ITPR2, ITPRID1, KCND3, KCNJ10,
KCNJ15, KCNN4, LAMA1, LAMB1, LDLRAD4, LGALS4, LMNTD2, LMO7, LMTK1, LNX1, LOXL3, LPCAT2, LRP2, LRRN1, LTBP3, LYPD1, LYPD6, LYSMD2, MAMLD1, MAP1A, MAP2K3, MCF2L, MEIOSIN, MELTF, MFAP2,
MIA, MME, MND1, MTMR10, MTSS1, MYCBP2, MYH7B, NAALAD2, NEDD4L, NFATC1, NFIC, NFIX, NPNT, NR2F1, NSMF, NTRK2, OOEP, OR4K5, OTOL1, OXCT1, OXSM, P2RY1, PCCA, PCDH7, PCDHAC2,
PDGFRL, PDZD8, PDZRN3, PERM1, PGR, PITPNC1, PKD1, PLA2G2F, PLAT, PLEKHB1, PLEKHH1, PLEKHN1, PMEPA1, POU3F2, PPFIBP1, PRELP, PRRX1, PTGER4, PTPRU, RFXANK, RIC3, RPS24, SACK1B, SALL3, SCX,
SDC3, SDK1, SDK2, SDSL, SEMA3D, SERTAD4, SETBP1, SGMS1, SIRT2, SLC10A4, SLC15A2, SLC24A3, SLC39A8, SLC44A1, SLC4A8, SLC5A1, SLC6A15, SLC7A2, SLC9A4, SNX7, SORCS1, SPARC, SPOCK1, SSTR1, ST6GALNAC5,
STEAP3, STK32B, SUGP2, TAPBP, TBC1D31, TBC1D4, TCFL5, TECTA, TESK2, TGFB2, THRB, THSD1, TIAM2, TIPE3, TM4SF1, TMBIM1, TMEM117, TMEM17, TMEM175, TMEM229B, TMPRSS5, TNFRSF11B, TNRC18, TRAF3IP2, TRDN,
TRPV4, TSPAN8, TTC39B, TTC6, TTLL6, TWF1, TYROBP, UCMA, UGT8, UPP2, VEGFC, VSIG10L, VSTM4, WNT5A, WSCD2, ZNF382, ZNF827

Gene list: GSE174406_2_v_0_lin28b_mouse
control cochlear epithelial cell expansion 7 days cochlea vs fst+lin28b cochlear epithelial cell fst lin28b overexpression expansion 7 days cochlea (RummaGEO, )
Study: GSE174406
Link: https://rummageo.com/term-search?q=GSE174406
